Set: Cefoperazone
Species: Homo sapiens
Database: Enrichr library LINCS L1000 Chem Pert Consensus Sigs
Set type: genes differentially expressed after treatment with a drug or compound
Resource: https://maayanlab.cloud/sigcom-lincs/#/Download

Up-regulated or higher (242):
LPAR6 CCN3 CADM1 ZBTB38 RTN1 GSDME KCNK3 TDO2 MCM6 PLAC8 BNC2 DEPTOR DPYD STUB1 UBP1 SNX10 IL32 NEFM CDC20 MCM5 CD38 PDZRN3 RAD23B AR KIF18B
CCR2 PIK3R1 CD2 NCAM1 RANBP1 GPNMB FABP7 ELP5 ARG2 CDH18 CXCL9 CCNB2 CXCL1 PARM1 CENPU CD69 SLC47A1 CCNA2 AGPAT5 APOBEC3B TXNDC9 GRIA2 MCM3 CLEC10A CHI3L1
NUCKS1 WT1 SLC6A8 IKBKE POSTN SORBS2 PRUNE2 VLDLR SMC2 SMTN MRPS2 PDE8B GALNT14 GALNT12 GNA15 CCL8 ADARB1 NETO2 GCLC YWHAH SLC5A6 PAFAH1B1 DCT CXCL10 GIMAP4
TFEC IRF2 LTF LRIG1 TRAT1 FEN1 NELL2 CD200 FGL2 A2M ZWINT HLA-DRA BUB1 SMAD1 CRTAM ING3 HIRA EOGT PRF1 ACTG2 TNS1 FHL1 SPP1 UQCR10 KDM5D
GPR183 NR1H2 SDC2 UGP2 PCP4 HLA-DPA1 TENM1 PCLAF LUM VSNL1 EXPH5 CD40 PEA15 PCSK1 TCTA RFC3 TNFAIP3 CNTNAP2 ACP5 CHST2 TNFRSF21 DNAJC9 CD74 ITGA4 TMEM158
NUSAP1 SOAT1 CCL4 RRM2 SFRP1 GZMA TNC HLA-DPB1 LGALS3BP EXT1 PLXNC1 UBL3 KCTD14 CST7 OLFM4 GRWD1 INPP5F NEFH PUF60 HILPDA GUCY1A1 TSPAN7 CD96 SNAP25 LGALS2
TMEM255A IDO1 KCNMB1 GNAS LMNB2 TGM2 CCR5 GNA14 MICALL1 TRIP13 FLT1 XYLT1 CD84 MGAT2 GBP1 PROM1 ARHGAP44 DTL KDR FIS1 NID2 GUCY1B1 MSMB TAX1BP3 CENPF
ATP8A1 SORBS1 TGFBI SGCB NFE2L3 ORC5 IGLL1 DOCK4 PAK1 CDC42EP3 TIMM13 PDLIM4 CHGB SPART CCNB1IP1 PTTG1 FOXM1 MCOLN1 PRC1 PLA2G7 QPCT NME4 RPS4Y1 IFI16 KIF20A
SLAMF8 EIF1AY AMPH NCAPD3 RNF144A GREB1 NEK2 C3 SUV39H1 MS4A4A PCNA KCNAB1 MCAM ESR1 INPP4B CEBPZ ADGRL2 CXCL11 ITGA8 COPS3 CTSC CCNF PHACTR2 SCG2 SLC26A2
ATP6V1D GIMAP6 ITGAE CD8A S100A8 VRK2 NAPA C1QA HLA-DQA1 KYNU GPX3 PLOD2 PTP4A3 HDAC9 LAG3 PLN P3H2

Down-regulated or lower (246):
MAGED2, IFI27, ANXA5, WASHC4, DSP, RNH1, ELF3, MISP, CRISPLD2, SERF2, IFITM1, LASP1, KRT8, SQSTM1, SLC67A1, CTSG, BPHL, S100A10, CFD, TFPI, DNAJC6, REEP5, ISG15, APOA1, HOXB6,
ARHGAP29, TCL1A, PSAT1, S100P, ALDOC, GRAMD1C, RPS26, CD9, CST3, SLPI, SIRT3, TMEM41B, ITGBL1, PTX3, CLTB, PPP3CA, MYRF, AKR1C2, TCTN2, FBN1, FST, DCN, GSTM3, RGCC, EZR,
PDGFRA, GMDS, BIK, HAL, JUP, EVA1B, DPYSL2, STAR, TLR4, UST, AZU1, VNN1, ITGA6, DEFB1, IRF7, MLF1, LYN, SCGB2A1, KRT2, SWAP70, ANXA10, DOK5, CARMIL1, OPHN1, ETNPPL,
BMP6, SULT1A2, PHF1, MMP3, MSX1, PELI1, ITGB4, ECM1, PLSCR4, SCPEP1, ABLIM1, MVP, KRT5, SERPINB5, SERPINB9, ADIRF, RPS6KA2, ITM2C, TMEM50B, MARCKS, STXBP2, GRHPR, FADS3, SERPINA5, MT1H,
CDK2AP2, CPT1A, E2F2, LCN2, SOX9, VNN2, SULT1A1, NEBL, DYNLRB1, RRP12, MKNK2, TAF10, F2RL1, IGFBP2, SLC1A1, PRG2, AHR, FCGBP, LAMC2, MBOAT7, KLF10, ALDOB, CHST15, DSG1, DMBT1,
CYP2C18, ZNF395, IKZF1, FCGRT, RGS2, BTK, POLR2L, DKK1, HSD17B8, RAB11FIP1, KRT19, F13A1, HOXC6, TMT1A, SCGB1D2, MT1G, SELENOP, SLC12A2, PLLP, PRRG1, MME, COMP, S100A2, PAPSS2, TRIM29,
MYO6, IL6ST, AHNAK, CRIP1, CD55, RASSF2, PLCG2, LTBP3, DDAH2, CLEC11A, TFF2, FBLN2, SH3BGR, F3, PDLIM1, SERPINB1, PF4, SCNN1A, UBA1, SAT1, ZNF423, HSP90B1, DHCR24, SPINK1, QPRT,
DDIT4, TUBB2B, CSTA, EIF2S3, METRN, GNAI1, NQO2, FUT8, ATP9A, PPBP, ADD3, LYPLA1, TGFBR2, MS4A1, SYBU, CRELD2, MT1M, DAPK1, AQP3, ABCC3, SSBP2, PLAAT3, SERPINA3, RHOD, THBS4,
TSPAN8, GDF15, CXCL14, FSCN1, RGS13, ANXA3, TOB1, MT1X, MT2A, LTBP1, SDC4, ITPR3, PAN2, GALNT6, OSBPL8, AGR2, EEF1A2, PFKFB3, MMD, TCN1, ZFP36L1, RNF141, SRGN, ATP2B1, SIGIRR,
RRAS2, AKR1C1, GNG5, PI3, SLC75A1, SCGB2A2, LGALS4, ITPRID2, MT1HL1, MT1F, PRDX1, IFI6, CDKN1A, MT1E, ECI2, RNASET2, IER5, MFAP3L, IFITM2, CLEC3B, RAB40B
